Organism: Homo sapiens
Source: Enrichr library Table Mining of CRISPR Studies
Set type: hits from tables of published CRISPR screens

Genes (62):
ADGRV1, ALDH7A1, ARHGEF9, ASAH1, CACNA1H, CACNB4, CASR, CDKL5, CHD2, CHRNA2, CHRNA4, CHRNB2, CLCN2, CLN8, CNTN2, CNTNAP2, CPA6, CSTB, DEPDC5, DOCK7, EFHC1, EPM2A, GABRA1, GABRB3, GABRD,
GABRG2, GNAO1, GOSR2, GRIN2A, IER3IP1, KCNJ10, KCNMA1, KCNQ2, KCNQ3, KCNT1, KCTD7, LGI1, NHLRC1, PCDH19, PLCB1, PNKP, PRICKLE1, PRICKLE2, PRRT2, SCARB2, SCN1A, SCN1B, SCN2A, SCN8A, SCN9A,
SLC25A22, SLC2A1, SNIP1, SPTAN1, SRPX2, ST3GAL3, ST3GAL5, STRADA, STXBP1, SYN1, SZT2, TBC1D24

Set: Seizuers febrile familiar syndromes epilepsy, PMC4329510 (Table1)
Study: PMC4329510
